Organism: Homo sapiens
Source: Enrichr library LINCS L1000 Chem Pert
Set type: genes differentially expressed after treatment with a drug or compound
Resource: https://clue.io/

Up-regulated or higher (67):
ARHGAP33 HSPH1 PRB1 CASP6 ALDOB HNF4G CCND1 CDHR1 CLN3 ZNF586 PTK2B ASGR2 RNH1 EN1 HAUS5 ABCA1 EP300 CD81 CD74 ERLIN1 BRCA2 CYP2R1 CEP72 CMAS C14orf93
FOXC2 ARMC1 ATP1A1 G6PC2 RITA1 MPC2 DICER1 CLN5 HOMER2 DOCK6 PHKB HTR5A DCAF11 CEP104 CCL25 ADH5 SORBS3 STIMATE ESR1 IGHM PHGDH HSP90B1 TAF4 TCP10L3 APOE
CASKIN2 AKAP9 ARHGAP35 SMC1A AK2 CCL18 TMEM97 ELAVL4 MAP2K2 PKLR ADRA2A DUSP5 OPRM1 GLRA3 AKAP8L AVEN NREP

Down-regulated or lower (40):
METRN PGGT1B STAT5B HAUS7 ADM DAXX NRF1 KYAT3 AOAH IKBKB CALM1 LHCGR ALDH7A1 CD33 AURKA C2CD2 CD47 CNIH1 CETN3 GRK3 ZSCAN18 KIFBP DENR ASMT HAMP
LSR ITCH BRD4 BMP3 CLN3 ASB1 PSME2 ARHGAP25 DEGS1 C2 FYN OXCT1 FAM50A CCL5 DNAJB1

Set: CPC010 PC3 6H-k784-3188-10.0
